# CPC003 PC3 24H-triamterene-10.0

Organism: Homo sapiens
Source: Enrichr library LINCS L1000 Chem Pert
Set type: genes differentially expressed after treatment with a drug or compound
Resource: https://clue.io/

Up-regulated or higher (40):
- ACO2 (aconitase 2)
- ACOX1 (acyl-CoA oxidase 1)
- ANKRD12 (ankyrin repeat domain 12)
- APEH (acylaminoacyl-peptide hydrolase)
- APMAP (adipocyte plasma membrane associated protein)
- ASAH1 (N-acylsphingosine amidohydrolase 1)
- CAPN10 (calpain 10)
- CASP10 (caspase 10)
- CD4 (CD4 molecule)
- CD81 (CD81 molecule)
- CLN3 (CLN3 lysosomal/endosomal transmembrane protein, battenin)
- CTAGE11P (CTAGE family member 11, pseudogene)
- CTRB2 (chymotrypsinogen B2)
- DBH (dopamine beta-hydroxylase)
- DPM2 (dolichyl-phosphate mannosyltransferase subunit 2, regulatory)
- DPT (dermatopontin)
- DRD1 (dopamine receptor D1)
- EPS8 (EGFR pathway substrate 8, signaling adaptor)
- ESR1 (estrogen receptor 1)
- HLA-F-AS1 (HLA-F antisense RNA 1)
- IDH3A (isocitrate dehydrogenase (NAD(+)) 3 catalytic subunit alpha)
- IL16 (interleukin 16)
- ITGB3 (integrin subunit beta 3)
- L1CAM (L1 cell adhesion molecule)
- NOS3 (nitric oxide synthase 3)
- NOSIP (nitric oxide synthase interacting protein)
- NPBWR2 (neuropeptides B and W receptor 2)
- NR2F6 (nuclear receptor subfamily 2 group F member 6)
- P2RY14 (purinergic receptor P2Y14)
- P2RY2 (purinergic receptor P2Y2)
- PMP22 (peripheral myelin protein 22)
- PMPCA (peptidase, mitochondrial processing subunit alpha)
- PNLIPRP2 (pancreatic lipase related protein 2 (gene/pseudogene))
- PSMG1 (proteasome assembly chaperone 1)
- PTPN12 (protein tyrosine phosphatase non-receptor type 12)
- RARB (retinoic acid receptor beta)
- RBCK1 (RANBP2-type and C3HC4-type zinc finger containing 1)
- ST3GAL6 (ST3 beta-galactoside alpha-2,3-sialyltransferase 6)
- TIPARP (TCDD inducible poly(ADP-ribose) polymerase)
- VAV3 (vav guanine nucleotide exchange factor 3)

Down-regulated or lower (22):
- ATP6V0A1 (ATPase H+ transporting V0 subunit a1)
- CALML4 (calmodulin like 4)
- CALML5 (calmodulin like 5)
- CD68 (CD68 molecule)
- CDKL5 (cyclin dependent kinase like 5)
- CNIH1 (cornichon family member 1)
- CR2 (complement C3d receptor 2)
- CYLD (CYLD lysine 63 deubiquitinase)
- DAXX (death domain associated protein)
- EED (embryonic ectoderm development)
- EPHA4 (EPH receptor A4)
- FZD1 (frizzled class receptor 1)
- GFI1B (growth factor independent 1B transcriptional repressor)
- HAUS7 (HAUS augmin like complex subunit 7)
- IFNA2 (interferon alpha 2)
- ITIH4 (inter-alpha-trypsin inhibitor heavy chain 4)
- LSR (lipolysis stimulated lipoprotein receptor)
- MAPK13 (mitogen-activated protein kinase 13)
- OXCT1 (3-oxoacid CoA-transferase 1)
- SNAPC3 (small nuclear RNA activating complex polypeptide 3)
- STAT5B (signal transducer and activator of transcription 5B)
- TNIP1 (TNFAIP3 interacting protein 1)
